Gene list: CPC004 HCC515 24H-primaquine diphosphate-10.0
Species: Homo sapiens
Database: Enrichr library LINCS L1000 Chem Pert
Set type: genes differentially expressed after treatment with a drug or compound
Resource: https://clue.io/

Up-regulated or higher (75):
AASS, ADCY2, AMDHD2, APEH, APMAP, ARHGEF3, ASRGL1, ATP2B3, AVIL, BTF3P11, C1QA, C1QB, C5, CCDC30, CCKBR, CCL25, CDC14B, CDH3, CDHR1, CEP76, CPD, CTSS, DBI, DDX4, DGKE,
DTL, ERAP1, FBLN2, FBXO9, GABBR2, GNA11, GRID2, GRK6, HLF, HNF4G, HUNK, HUS1, IKZF1, INTS9, ITGA4, JPT2, JUN, KATNA1, KRT5, LIMCH1, LONP2, MAIP1, MARS1, MBNL1, MLNR,
NCR3, NPR1, PAGR1, PGAM1, PGGT1B, PLCE1, PNLIPRP2, POLD4, POLR2I, POU3F2, PPP1R14B, PTMA, RFX1, SLC27A3, SMC1A, SYNGR3, TBC1D1, TCP11L1, TWF2, URI1, USP6NL, ZNF839, ZNRF4, ZRSR2, ZWINT

Down-regulated or lower (59):
AURKA, ZNF91, ART3, CTSE, CLPP, CALR, ATP6V1C1, TMED10, CIB2, WASF3, GABRG2, RMC1, NRCAM, CBLB, APOA1, CPNE6, IFT81, CACYBP, BHMT2, AKR1C1, CYP2A7, DCP1A, B9D2, ASGR2, CREBZF,
C6orf62, CCDC33, RGS10, ARFIP1, AOX1, ZNF821, EPRS1, ATP6V1D, FN1, ACRV1, ACO2, COL10A1, HAT1, FXYD5, ZNF862, ASAP3, AKTIP, ADAMTS2, RASGRF1, HCN2, HPCAL4, AVEN, PUF60, ADAMTS9, CPOX,
ABL1, HESX1, RNMT, DCPS, API5, IDH1, GNPDA1, CCDC40, CREBBP
